Gene list: chloramphenicol-1837
Species: Homo sapiens
Database: Enrichr library Old CMAP
Set type: genes differentially expressed after treatment with a drug or compound
Resource: http://www.broadinstitute.org/cmap/

Up-regulated or higher (100):
GNAO1, RET, CDH6, UTRN, KCNK10, LSM4, LARGE1, TDRD3, MTMR8, CRABP1, SLCO4C1, SPN, ANO10, KCNQ3, SLC10A3, REEP1, MAST2, NDRG2, VN1R1, CALM1, CEP295, APOE, NFKB2, FERMT1, GARRE1,
TNFAIP3, GIT1, NPEPL1, NPDC1, KIAA0753, MNMIP1, SPATA2L, STAT5A, ST3GAL2, MARK4, MLLT10, MED28, CACYBP, PAFAH2, PRUNE1, CHPF, SLAMF7, HEMK1, EWSR1, MTA2, MYO1C, APOD, ZNF710, AP1G2, ATP8B2,
DOK5, NOX1, ARMC8, FGFR2, CATSPERZ, FSTL3, RPS3A, PDLIM7, LOC222070, TRIM23, CCDC30, EFNB3, REST, GAMT, ERN2, MST1, TBX19, FES, SH3PXD2A, FBXO41, NSD3, ZNF155, IGFBP5, TFG, SIGLEC7,
BMP1, LPAR1, SLC19A1, MTHFSD, GOLGA2, LIMS2, TUBG2, EPS8L1, ASGR2, CXCR3, PWAR5, NENF, GNG4, AP5Z1, DNASE1L3, BMAL1, MTARC2, RIPOR1, AOAH, ZNF174, SLC12A8, INPP4A, BMP8B, BACH1, SAFB2

Down-regulated or lower (100):
- ABCA5 (ATP binding cassette subfamily A member 5)
- ACTR1B (actin related protein 1B)
- ACYP2 (acylphosphatase 2)
- AKTIP (AKT interacting protein)
- ANAPC2 (anaphase promoting complex subunit 2)
- AREL1 (apoptosis resistant E3 ubiquitin protein ligase 1)
- ARFGAP1 (ARF GTPase activating protein 1)
- ATG2A (autophagy related 2A)
- BAX (BCL2 associated X, apoptosis regulator)
- C17orf75 (chromosome 17 open reading frame 75)
- C1orf54 (chromosome 1 open reading frame 54)
- C9orf40 (chromosome 9 open reading frame 40)
- CAMTA2 (calmodulin binding transcription activator 2)
- CCL20 (C-C motif chemokine ligand 20)
- CDIP1 (cell death inducing p53 target 1)
- CDKN2D (cyclin dependent kinase inhibitor 2D)
- CEL (carboxyl ester lipase)
- CENPT (centromere protein T)
- CHST2 (carbohydrate sulfotransferase 2)
- CIAO3 (cytosolic iron-sulfur assembly component 3)
- CLDN15 (claudin 15)
- CYP20A1 (cytochrome P450 family 20 subfamily A member 1)
- DECR2 (2,4-dienoyl-CoA reductase 2)
- DEF8 (differentially expressed in FDCP 8 homolog)
- DNAAF2 (dynein axonemal assembly factor 2)
- DPAGT1 (dolichyl-phosphate N-acetylglucosaminephosphotransferase 1)
- ETAA1 (ETAA1 activator of ATR kinase)
- FANCF (FA complementation group F)
- FOCAD (focadhesin)
- GIN1 (gypsy retrotransposon integrase 1)
- GMPPA (GDP-mannose pyrophosphorylase A)
- GTF2E1 (general transcription factor IIE subunit 1)
- HIRA (histone cell cycle regulator)
- IFITM3 (interferon induced transmembrane protein 3)
- KAT2A (lysine acetyltransferase 2A)
- KCNK5 (potassium two pore domain channel subfamily K member 5)
- KIFC1 (kinesin family member C1)
- LACTB2 (lactamase beta 2)
- LIG1 (DNA ligase 1)
- LIMD2 (LIM domain containing 2)
- LMNB1 (lamin B1)
- LOC150759
- LRIG2 (leucine rich repeats and immunoglobulin like domains 2)
- MAPK12 (mitogen-activated protein kinase 12)
- MED4 (mediator complex subunit 4)
- MGC2752
- MON1B (MON1 vesicular trafficking associated B)
- MTERF4 (mitochondrial transcription termination factor 4)
- MUM1
- MYL12A (myosin light chain 12A)
- NEAT1 (nuclear paraspeckle assembly transcript 1)
- ORMDL2 (ORMDL sphingolipid biosynthesis regulator 2)
- PCBD1 (pterin-4 alpha-carbinolamine dehydratase 1)
- PDLIM2 (PDZ and LIM domain 2)
- PEMT (phosphatidylethanolamine N-methyltransferase)
- PGM3 (phosphoglucomutase 3)
- PLEKHJ1 (pleckstrin homology domain containing J1)
- PLGRKT (plasminogen receptor with a C-terminal lysine)
- POR (cytochrome p450 oxidoreductase)
- PPCS (phosphopantothenoylcysteine synthetase)
- PPP3R1 (protein phosphatase 3 regulatory subunit B, alpha)
- PRR3 (proline rich 3)
- RIOK2 (RIO kinase 2)
- RNH1 (ribonuclease/angiogenin inhibitor 1)
- RPS6KA4 (ribosomal protein S6 kinase A4)
- SEC31B (SEC31 homolog B, COPII component)
- SFT2D2 (SFT2 domain containing 2)
- SLC39A7 (solute carrier family 39 member 7)
- SLC9A8 (solute carrier family 9 member A8)
- SMCO4 (single-pass membrane protein with coiled-coil domains 4)
- SMG1 (SMG1 nonsense mediated mRNA decay associated PI3K related kinase)
- SNHG20 (small nucleolar RNA host gene 20)
- SS18L1 (SS18L1 subunit of BAF chromatin remodeling complex)
- SUOX (sulfite oxidase)
- TAF15 (TATA-box binding protein associated factor 15)
- TARBP2 (TARBP2 subunit of RISC loading complex)
- THAP1 (THAP domain containing 1)
- TNFSF9 (TNF superfamily member 9)
- TRAPPC2 (trafficking protein particle complex subunit 2)
- TRIM25 (tripartite motif containing 25)
- TVP23B (trans-golgi network vesicle protein 23 homolog B)
- TYW2 (tRNA wybutosine-synthesizing protein 2)
- UBXN6 (UBX domain protein 6)
- VCPKMT (valosin containing protein lysine methyltransferase)
- VPS37B (VPS37B subunit of ESCRT-I)
- VPS54 (VPS54 subunit of GARP complex)
- WRAP73 (WD repeat containing, antisense to TP73)
- WT1-AS (WT1 antisense RNA)
- ZC3H3 (zinc finger CCCH-type containing 3)
- ZC3H7A (zinc finger CCCH-type containing 7A)
- ZCCHC8 (zinc finger CCHC-type containing 8)
- ZDHHC11 (zDHHC palmitoyltransferase 11)
- ZFYVE16 (zinc finger FYVE-type containing 16)
- ZMYM1 (zinc finger MYM-type containing 1)
- ZNF16 (zinc finger protein 16)
- ZNF211 (zinc finger protein 211)
- ZNF432 (zinc finger protein 432)
- ZNF529 (zinc finger protein 529)
- ZNF580 (zinc finger protein 580)
- ZNF654 (zinc finger protein 654)
